Silenced gene: VASH2
Species: Homo sapiens
Database: CM4AI KOLF21J CRISPRi Gene Perturbation Atlas, Harmonizome

Up-regulated genes (274):
TGFBR3L, PRSS51, SH3TC2, ECE2, NLRP1, C22orf31, CCDC38, APRT, MDFIC2, IRF2, GPR85, EQTN, MESP1, FZD9, ADGRE3, TMEM276, SMIM1, ZNF579, SSTR5, GFM2, GPRC6A, SOWAHB, ZNF365, ABCD2, MKRN2OS,
TRH, MEIS2, CATIP, TBX20, NPIPB13, EHMT1, ALLC, EIF4A1, SEPTIN5, LRP8, PBXIP1, COX7B2, CTXN3, UBE2G2, PTPN7, PNMA8C, SHOX2, SCARA5, PSENEN, MZB1, GABRQ, SLC30A10, ZNF335, CRX, DR1,
TBC1D28, AJM1, EPOP, AMN, UTP18, CD33, MSX1, MRPL36, NUDCD1, KLHL1, AQP5, NIBAN3, ANKRD34A, KCNS2, RGS8, FSCN1, VCP, ABI3, BAHCC1, TMEM176B, TNFAIP8, TRIM50, SCIN, CCDC184, FLNC,
AKNAD1, MRPS2, ITIH6, ADRB2, DRD4, PPM1K, GPNMB, CST7, KLRK1, APOL4, SLC51B, NOTCH4, ISM2, FGF7, DUSP7, BCL7C, ADGRG1, ANXA10, IRAG2, POF1B, REXO2, CFAP141, DMRT1, SHOX, LRRC66,
GOT1L1, IL18R1, ROPN1L, PLA2G4D, ZNF800, PCDHGA7, GLT6D1, SPNS2, CDH10, CPO, SLC22A15, OAZ3, COL15A1, COL17A1, FADS6, H3-7, ASTL, SVOP, PRICKLE4, NPM2, GABRR3, TMEM213, ABHD1, OR14A2, CD53,
FOXP3, SLC25A30, DEFA5, CPLX1, DBH, CD160, SLC39A8, P2RY2, SCML1, SYF2, UBE2S, MILR1, PSMB9, PLK5, HTR3C, MAJIN, KLK5, AVP, C6orf118, LYL1, OXCT1, MPO, FAM3D, OR52N2, ALOX15,
NHLH1, ADH6, CDH17, UBXN8, C2CD4D, PRADC1, FOXA2, PSTPIP1, TRIM17, MOGAT3, DYNLL1, CLDN22, SLC25A32, HTRA3, CLEC18C, SPATA45, FRMD1, OLFML1, RDH13, FAM110A, NANOS1, SAG, MSI1, OAS1, OR9Q1,
ZNF784, SLC16A6, GTF3C6, KCNA3, OR2AG2, COL12A1, SERPINA9, DMAC2, PLCD4, PDILT, PDLIM5, TMPRSS11E, TMPPE, ZNF816, POPDC2, GDF10, ZNF682, ST6GAL1, TNFRSF1B, LCNL1, GML, DVL1, APLN, ZNF32, NKX6-1,
OR13A1, ZBTB7B, AQP4, SLC35G6, TRIM63, KLHL9, CLIP4, SPATA9, PACRG, TTBK2, ACSS1, GABRD, CPED1, OR2H2, TRHR, NAT1, VTCN1, GLO1, IFT140, GPR26, MARCOL, SYT5, ALAS2, UNC45B, MED20,
TRIM73, FFAR1, C3orf22, MAVS, PLIN4, PITX3, OR52N4, ABCB1, AQP3, SMPD1, EDAR, HAL, FAM81B, PAQR5, MFHAS1, KLHL41, RNF222, CD247, HUS1B, OOSP3, KLHL6, CPNE5, PCDHGA4, CCNYL1, SNAI3,
TBX15, GUCY2D, PRR14, LRRC15, MAP3K5, MRLN, NAT2, ADAT3, LORICRIN, TIFA, PTH2R, RNF112, DDX47, CTXND2, RAB37, SDHD, PCDHGA5, C6orf163, FAM229B, BBS10, ETNPPL, CARD9, MSMP, APOC2
